Organism: Homo sapiens
Source: Enrichr library LINCS L1000 Chem Pert
Set type: genes differentially expressed after treatment with a drug or compound
Resource: https://clue.io/

Up-regulated or higher (65):
SHTN1, KDM4B, LST1, ADCYAP1, CRELD2, CDYL, GABBR2, HTR3A, SOS2, CLN8, CBLB, IDS, PPIA, IREB2, KIR3DX1, NPRL3, ZNF646, CFH, PKLR, KRT31, DOCK9, TM4SF1, AKAP13, CNDP2, ZRSR2,
UGDH, TCF3, PIGF, BIRC3, TOP2A, LILRB3, ARHGAP28, MTHFD2, XPNPEP1, LOC145678, ACOX1, MTMR7, ICMT, TIPARP, PPFIBP2, ANGPT2, ATXN2L, MPZL1, PSORS1C2, BAZ2A, CSTA, CACNA1D, ARID4B, FAM13C, CLDN11,
AURKA, ENOPH1, GAPDH, UBR7, ATP6V0A2, NCR3, KCND3, BRCA1, TBX10, CCND2, SLC7A6, CCDC144A, ACVR1B, CHCHD7, CD40

Down-regulated or lower (74):
- ABL1 (ABL proto-oncogene 1, non-receptor tyrosine kinase)
- ABR (ABR activator of RhoGEF and GTPase)
- AFF1 (ALF transcription elongation factor 1)
- AGK (acylglycerol kinase)
- AIMP2 (aminoacyl tRNA synthetase complex interacting multifunctional protein 2)
- ALDH18A1 (aldehyde dehydrogenase 18 family member A1)
- ALOX5AP (arachidonate 5-lipoxygenase activating protein)
- ANKRD12 (ankyrin repeat domain 12)
- AQP4 (aquaporin 4)
- ASAP3 (ArfGAP with SH3 domain, ankyrin repeat and PH domain 3)
- AZI2 (5-azacytidine induced 2)
- BABAM2 (BRISC and BRCA1 A complex member 2)
- BTBD7 (BTB domain containing 7)
- C6orf62 (chromosome 6 open reading frame 62)
- CA3 (carbonic anhydrase 3)
- CALCB (calcitonin related polypeptide beta)
- CAMK2B (calcium/calmodulin dependent protein kinase II beta)
- CCDC40 (coiled-coil domain 40 molecular ruler complex subunit)
- CD81 (CD81 molecule)
- CDC45 (cell division cycle 45)
- CDHR1 (cadherin related family member 1)
- CEP43 (centrosomal protein 43)
- CHERP (calcium homeostasis endoplasmic reticulum protein)
- CHRNG (cholinergic receptor nicotinic gamma subunit)
- CIB2 (calcium and integrin binding family member 2)
- CLEC4M (C-type lectin domain family 4 member M)
- CLN3 (CLN3 lysosomal/endosomal transmembrane protein, battenin)
- CR2 (complement C3d receptor 2)
- CRYZ (crystallin zeta)
- CSH1 (chorionic somatomammotropin hormone 1)
- CYP51A1 (cytochrome P450 family 51 subfamily A member 1)
- DDX27 (DEAD-box helicase 27)
- DNAH6 (dynein axonemal heavy chain 6)
- DNAJC4 (DnaJ heat shock protein family (Hsp40) member C4)
- DOCK6 (dedicator of cytokinesis 6)
- DST (dystonin)
- DUT (deoxyuridine triphosphatase)
- EED (embryonic ectoderm development)
- EEF1D (eukaryotic translation elongation factor 1 delta)
- EP300 (EP300 lysine acetyltransferase)
- EPRS1 (glutamyl-prolyl-tRNA synthetase 1)
- ERC2-IT1 (ERC2 intronic transcript 1)
- ERLIN1 (ER lipid raft associated 1)
- EXT1 (exostosin glycosyltransferase 1)
- FDFT1 (farnesyl-diphosphate farnesyltransferase 1)
- FEZ2 (fasciculation and elongation protein zeta 2)
- FMO2 (flavin containing dimethylaniline monoxygenase 2)
- FRMPD4 (FERM and PDZ domain containing 4)
- GRB10 (growth factor receptor bound protein 10)
- GSTM1 (glutathione S-transferase mu 1)
- HLA-DRA (major histocompatibility complex, class II, DR alpha)
- IFNGR1 (interferon gamma receptor 1)
- ITGB4 (integrin subunit beta 4)
- JHY (junctional cadherin complex regulator)
- KCNK1 (potassium two pore domain channel subfamily K member 1)
- KDM5A (lysine demethylase 5A)
- LPCAT4 (lysophosphatidylcholine acyltransferase 4)
- LYRM1 (LYR motif containing 1)
- MAN2B1 (mannosidase alpha class 2B member 1)
- MBD3 (methyl-CpG binding domain protein 3)
- MMP1 (matrix metallopeptidase 1)
- MYDGF (myeloid derived growth factor)
- NTRK2 (neurotrophic receptor tyrosine kinase 2)
- OXSM (3-oxoacyl-ACP synthase, mitochondrial)
- PARP2 (poly(ADP-ribose) polymerase 2)
- PCLAF (PCNA clamp associated factor)
- PRKAR1A (protein kinase cAMP-dependent type I regulatory subunit alpha)
- RBCK1 (RANBP2-type and C3HC4-type zinc finger containing 1)
- RFX5 (regulatory factor X5)
- SEC22B (SEC22 homolog B, vesicle trafficking protein)
- SGCB (sarcoglycan beta)
- TJP1 (tight junction protein 1)
- TRMT5 (tRNA methyltransferase 5)
- VIPAS39 (VPS33B interacting protein, apical-basolateral polarity regulator, spe-39 homolog)

Gene list: CPC020 A549 6H-nadolol-10.0
